# MCF7 ANACARDIC ACID 100NM 24H

Organism: Homo sapiens
Source: Enrichr library Sciplex Drug Perturbation Signatures 2025
Set type: genes differentially expressed after treatment with a drug or compound
Resource: https://jaspar.elixir.no/

Up-regulated or higher (499):
SCRN1, B3GALNT2, ZFYVE9, NCAM2, XIAP, MAPKAP1, OTUD7B, JUND, TENT2, PSD3, OSBPL10, EMC3, ABL1, USP32, NEK8, VEZF1, UGDH, FANCI, ECD, KPNA6, GNAS, TRAFD1, JARID2, TLN2, SLC39A11,
SEZ6L2, MSRA, EFTUD2, ENSA, FLNB, PRKCSH, PSMD8, VASP, SLC9A2, MTG2, THUMPD1, CAND1, TK1, MGRN1, HIVEP3, CLU, CYP20A1, CLIC3, STARD13, OAZ1, CORO1B, ATP5F1D, NR2C1, THSD4, MRPS11,
TLK1, CEMIP2, PERP, TAOK3, ATXN1, RNMT, ZBTB11, RAB2A, WDR73, MYO1E, CADM1, PRDM10, LDB2, RNASE12, SMARCD2, TIMM44, NOS1AP, RARG, ELOF1, IGFBP2, LLGL2, STC2, FOXN2, LTBP1, CUEDC1,
CCSER1, PHF14, ATG7, ABHD17C, SLC27A4, SH3D19, DPYD, PIGU, LAMP2, ZNF652, LRRFIP1, POLR3B, GXYLT1, EML5, ARID2, INO80, EHMT1, PDS5B, KANSL1, RPL28, CSTPP1, LMNA, ARID1A, NAV1, TPI1,
SFXN2, MPP7, RPL26, NFE2L1, PKM, AGFG1, GIGYF2, PPP6C, NUDCD3, GNGT1, WIPI1, BTBD7, EPN1, APPBP2, MPHOSPH9, CLOCK, CRKL, ST3GAL2, AGR2, ASAP1, KRT10, BCAS3, CYBA, CDR2, CST3,
IGFBP5, TOB2, ZNF394, SF3B3, DPM2, OOEP, ZFAND3, SYNE2, PSME4, CDC42EP4, SSU72, HIP1, ARPP19, RAB10, RPS4X, EPB41L1, SH3BGRL3, PKN2, CPNE3, CLIC4, TMTC3, PROC, NME3, SLC24A3, PRRG4,
ARL6IP1, DSTN, RPS9, C2CD3, PLEC, SSR4, NUMB, BCAS2, GNB2, TMEM120B, SYNGR2, SYTL2, KDM4A, BLTP2, HMCES, JMJD1C, CD63, CMBL, DUSP16, SERF2, SPIDR, VAV3, WWTR1, SULF2, DEPTOR,
GPC6, BSG, TCF25, SMYD3, NT5C2, PUM3, MB21D2, APMAP, KNL1, SLC26A2, LNX1, NSD2, H2BC8, RSL24D1, GABPB2, RAB9A, PEAK1, SLC35B2, SEPTIN9, ANXA4, KANSL1L, TOB1, CRY1, RBM5, CTSD,
RALGAPA1, GFOD1, GDNF, COG5, WDR59, NBEA, NCOR2, PGP, RC3H1, SPOPL, URB1, VIRMA, TMEM165, SLC25A29, TMEM64, VPS51, GALNT1, ZRANB1, RPS27A, VTA1, GOLGA2, TUBD1, PTPN13, LDLR, TIPARP,
USP6NL, MYOF, AHCYL2, NDUFA10, TMEM106B, EVI5, TMEM59, NECAB1, PRPF3, NCKAP5, NFE2L2, SHANK2, ITPKC, ERBB4, MALRD1, PHYKPL, PLCB1, DHX40, METTL21A, CLASP2, B4GALT1, ITCH, PRKCA, PPM1H, LARP4B,
ADGRG1, RAB11FIP1, SPAG1, UBE4B, KRT8, ACSS3, CCT5, URGCP, TRAK2, MARK2, SERINC5, P2RX4, ELAPOR1, TNFRSF11B, ZNF706, DNM2, DDX6, RPS29, PRDM4, TAF15, DBI, RNF168, BASP1, UBE2B, ZFHX3,
BICRAL, SMIM14, SLC38A2, NRCAM, GSR, PCMT1, COQ10B, HMGXB4, UQCRH, COL5A1, GPRC5A, STK40, ATP1B1, PTP4A2, PSMB5, TRIM37, CENPP, PTPN1, RGS6, GOLGB1, NEDD4L, DYRK1A, MRFAP1, TSC22D2, GPR137C,
RAD9A, SFXN1, ANAPC16, TTPAL, RPS6KA5, KRT19, PSMC3, ZKSCAN1, GNB1, DNMT1, AP3M1, WIPF2, URI1, GTF2A2, FNBP1, UBE2E2, ZNF280D, CLTC, ANXA2, SPG11, EVL, ATP6V1A, MGME1, RPS3, OS9,
SPPL2A, SQLE, VMP1, ZNF106, MRPS21, KCNK1, SDC4, TMEM268, INSIG1, POLR1A, TDP1, RPL11, FLNA, MGLL, ADI1, ABL2, DNMBP, CHORDC1, H3C12, QRICH1, PPP1CB, TALDO1, ZCCHC7, SLC25A5, SETD2,
R3HDM1, GLCCI1, VPS72, ETFA, RPS17, SAMD12, RPL18, ZNF516, UBTF, METTL2B, TBC1D12, SFTPA2, PSMA1, LARGE1, FIGN, CDC14A, ACBD3, RAP1B, PACS1, NUMA1, LIMK2, CERS6, WDR45, KHDC4, ATOSA,
LONRF2, BCAS1, SGMS1, ETNK1, RPL23A, LRCH1, ELMOD3, DENND6A, MBTD1, JUP, LMBR1, PPM1E, HERC1, EPS15, ENOX2, CDK11B, TSC22D3, NUCB2, CA2, MDM2, SF1, KLHL5, NRAS, LATS1, ATP9A,
RERE, MYO5C, LRP11, SPATS2L, VRK2, SMIM7, ISG20L2, UBE2R2, LOC112694756, CUTA, MRPL37, MIDEAS, CERS2, CMTM6, ZNF236, VCL, CRTAC1, TSC2, PANK3, KDM6A, SLC44A1, PPCDC, SKP1, PLXND1, SLC25A16,
PRKCI, S100A10, RAB21, NRG3, OCLN, KRT18, NSMCE2, PTK2, NARS2, PHLPP2, FBXO22, ANAPC5, TPM4, MAFB, GLG1, PSMD1, HIF1A, MSH3, NCOA3, TBL1XR1, TMEM179B, STK38, SULT2B1, EEA1, NAA38,
RABEP1, TANC1, AXIN1, NINL, RBM18, ZNF148, RPL13A, PARN, KMT2C, DMWD, PIAS1, RPL6, PPP4R3B, STARD10, COP1, RABGAP1, SIPA1L1, HMGCS1, DNAJC13, YWHAZ, APOD, DOCK7, CELSR2, RBL1, RNF130,
GCLC, PDE8A, FOXO3, SLC25A1, CTBP2, DIP2B, ARTN, SPTBN1, BRD4, RPUSD3, NDUFAF6, SPTSSB, CLPTM1, FNBP4, RPL34, HOOK2, ATG2B, DDX50, POGZ, MZT2A, PPM1D, COX7A2, MAP2K5, CCDC12

Down-regulated or lower (499):
ABCA5 ACAP2 ACTG1 ADAR ADARB1 ADGRG6 AGO3 AGPAT3 AK1 AKAP11 AKAP13 ANK3 ANKRD11 ANKRD50 ANKS1A AOPEP AP3B1 APBB2 AREG ARFGEF1 ARHGAP10 ARHGAP12 ARHGAP44 ARHGEF3 ARID5B
ARL15 ARL8B ARMC9 ARPC2 ARPC3 ARRB1 ARSG ATAD2B ATF7IP2 ATP2A2 ATP8B1 ATXN7L1 AVL9 BAIAP2 BAZ1A BBS9 BDP1 BICD1 BIRC6 BMERB1 BMP7 BMPR1A BMPR2 BPTF BRIP1
BRWD1 BTBD9 CA12 CABIN1 CADPS2 CALM1 CAMK1D CAMSAP1 CANX CAPZB CARHSP1 CARMIL1 CASK CCDC47 CCND1 CCNI CCT3 CDC42SE2 CDK19 CDK4 CDKAL1 CELF1 CELSR1 CHCHD3 CLASP1
CMSS1 COG6 COG7 COL4A5 COPE COX6C CPT1A CREBBP CSDE1 CTNND2 CUL5 CUX1 CYB561 CYRIB DAAM1 DCAF10 DCAF7 DCDC2 DDHD1 DDX56 DENND1A DIP2A DLC1 DNAH14 DOCK1
DOCK5 DPY19L4 DSCAM DSPP DST DSTYK DTNB DYNC1H1 ECPAS EIF2AK2 EIF2S3 EIF3A EIF3H EIF4B EIF4G1 EIF4G3 ELP2 EMCN EML4 EPHA4 EPN2 EPS15L1 ERBB3 ESRP1 EXOC4
EZH2 FAF1 FAM117B FANCC FAU FBL FBXL17 FBXO42 FER FNDC3B FOXK1 FOXP1 FRMD5 FRS2 FRYL FUS FZD6 FZR1 G2E3 GALNT10 GAPDH GFRA1 GID8 GIPC1 GIT2
GLI3 GLO1 GLYR1 GNAQ GOLIM4 GPATCH8 GRB2 GREB1 GTF2IRD1 GTF3C4 H1-10 H3-3B H4C3 HADHA HDGFL3 HEATR6 HECTD1 HECW2 HELZ2 HIPK2 HLA-E HNRNPC HNRNPF HNRNPU HSH2D
HSP90AA1 HSP90AB1 HSP90B1 HSPA9 HSPB1 HSPD1 HUWE1 IBTK ICMT IFI27 IFI6 IFNAR1 IGF1R IGSF1 IMMP2L INPP4B INTS6 ISG15 JAK1 KCNJ3 KCNK6 KCTD3 KDELR1 KDM2A KDM5A
KIAA1549 KIF5B KLHDC4 KMT2A KPNA1 KTN1 LAPTM4A LAPTM4B LARP1 LCLAT1 LDHA LDLRAD4 LGALS3BP LRP1B LRP6 LRRFIP2 LUC7L3 LY6E MAN2A1 MAP3K2 MAP3K20 MAP4 MCMBP MED13 MED13L
MED15 METAP2 METTL15 MGMT MKI67 MKLN1 MLPH MREG MRPL57 MRPS27 MTA3 MTCL2 MTDH MTHFD1L MYL12B MYO1B MYO1D MYO5A MYO6 NAA25 NAALADL2 NCBP3 NCOR1 NDE1 NEBL
NECTIN2 NEO1 NFIB NHP2 NPLOC4 NPNT NR2F2 NRP1 NSD1 NUFIP2 NUP214 OGA OSBPL9 PA2G4 PARP14 PARP6 PAWR PBX1 PBX3 PCLO PCNT PCNX4 PDS5A PDSS2 PDXK
PDZD8 PEMT PFDN4 PFKL PFN1 PIEZO1 PIK3R1 PITPNC1 PITRM1 PKIB PLEKHA5 PLXDC2 POLK POTEF PPFIA1 PPP1CA PPP1R13B PPP2R2D PPP2R5C PPP4R3A PRICKLE2 PRIM2 PRKAG2 PRKCE PRKD2
PRKX PRRC2B PRRC2C PSEN1 PSMA7 PTGES3 PTPN3 PTPRE PTPRF PTPRG PUS7 QKI RAB14 RAB22A RACK1 RAD51B RAD51C RANBP9 RASAL2 RBBP6 RBL2 RBM47 RC3H2 RCC1 REPS1
RERG REST RFWD3 RFX7 RHOD RIGI RMND5B RMP64 RPL10A RPL12 RPL14 RPL18A RPL19 RPL27 RPL27A RPL30 RPL32 RPL35 RPL36 RPL36A RPL37 RPL37A RPLP0 RPLP2 RPS19
RPS2 RPS6 RPS7 RSF1 RSRC1 RUFY1 RUNX1 RYK S100A11 SAE1 SAPCD2 SART1 SCAPER SCARB2 SCD SEC11A SEMA3C SEPTIN7 SERBP1 SERPINA2 SERPINA3 SETX SH3BGRL SHROOM3 SHTN1
SIK3 SLC19A1 SLC6A4 SLC7A2 SLC7A5 SLF2 SLK SMARCC1 SMARCC2 SMC3 SMC4 SMC6 SMCHD1 SMG6 SMIM44 SMURF1 SND1 SNRPB SOX4 SPATS2 SPIRE2 SRPK2 SRRM1 ST3GAL1 STAT1
STAT2 STRBP STX16 STX8 STXBP5 SUCLG2 SUPT16H SVIL SYNGAP1 SYT1 TACC3 TAF3 TANC2 TANK TAPBP TASP1 TAX1BP1 TBC1D5 TBL1X TCF7L2 TENM3 TFDP2 TFF1 TFG TGFB2
THADA THRAP3 THRB TIAL1 TMCC1 TMEM245 TMEM44 TMOD3 TMPRSS4 TNRC6A TNRC6B TOP1 TOP2B TPT1 TRAM1 TRAP1 TRIM28 TRIM33 TRIO TRIP12 TRIR TRPM7 TRPS1 TSC22D1 TTC28
TTC39C TUBA1B UBAP2 UBC UBE2E3 UBE2G2 UBE2K UBL3 UBXN4 UPF1 USP33 USP34 USP39 USP7 USP9X UTRN UVRAG VCP VGLL4 VTI1A VWA8 WASHC2A WASHC5 WDR1 WDR82
WIPF1 WRN WWOX WWP2 XPO5 XPO6 XPR1 YWHAE ZBTB7A ZC3H13 ZC3H18 ZC3HAV1 ZFP36L2 ZMYM2 ZNF146 ZNF217 ZNF292 ZNF37A ZNF512B ZNF566 ZNF609 ZNF638 ZNF718 ZNF791
